# IDO1

Organism: Homo sapiens
Source: Harmonizome dataset LINCS L1000 CMAP CRISPR Knockout Consensus Signatures
Set type: gene perturbation
Association: gene-gene associations by differential expression of gene A following perturbation of gene B
Measurement: gene expression by L1000 assay

indoleamine 2,3-dioxygenase 1. This gene encodes indoleamine 2,3-dioxygenase (IDO) - a heme enzyme that catalyzes the first and rate-limiting step in tryptophan catabolism to N-formyl-kynurenine. This enzyme acts on multiple tryptophan substrates including D-tryptophan, L-tryptophan, 5-hydroxy-tryptophan, tryptamine, and serotonin. This enzyme is thought to play a role in a variety of pathophysiological processes such as antimicrobial and antitumor defense, neuropathology, immunoregulation, and antioxidant activity. Through its expression in dendritic cells, monocytes, and macrophages this enzyme modulates T-cell behavior by its peri-cellular catabolization of the essential amino acid tryptophan.[provided by RefSeq, Feb 2011] (NCBI Entrez Gene Database, 3620)

Increased expression (249):
IKZF1, PODXL, SRPX, DKK1, GPM6B, TSPAN8, MATN2, TBX2, TCTA, CX3CR1, ERAP2, NRCAM, PTGER4, AK4, CA12, FCGBP, BHLHE41, COL7A1, CSRP2, ID4, MAGEA3, CPVL, PTCH1, VLDLR, HSPA2,
NDRG1, SORD, HLTF, TGFBR3, PITX3, FLNA, SPARCL1, LAMP5, PACSIN3, GJA1, KLK8, HOPX, GPRC5B, IFI27, TMPRSS4, DMD, PIR, UTP14A, KLK11, NXT2, FZD1, ANXA3, FEZ2, NPR3, GPRC5A,
CRIP1, MARCKSL1, ALOX5AP, RELB, ABHD4, BST2, KLK6, CRK, CCN2, PNMA1, ADAMTS1, C8orf33, GPR65, AHNAK2, PLLP, PEG10, TFAP2C, KCNN4, LAMB1, SLC4A4, CCNA1, AMD1, KRT7, KLK10, C1orf115,
CXCL3, MYRF, WT1, FAM107A, ATF3, GATA6, MAL, SOX9, IGFBP4, SLC39A4, SLC1A1, KRT15, PTGES, FERMT2, DDX10, GPC3, BMP2, PRKCQ, CAV1, CLDN8, TFF1, RCAN1, ETFB, RIOX2, SCGB2A1,
PLP1, KCTD12, PCNA, CXADR, RHOF, SCGB2A2, OXTR, TYRP1, ACOX2, CYP26B1, KRT19, FOSL2, IFI16, ADA, UBE2S, ZBED2, ANK2, RPS6KA1, SNHG32, FXYD3, LIMCH1, BIRC3, FERMT1, BCL3, PDE1A,
DIO2, GALC, RASSF2, TLCD3A, NEBL, ZNF185, IL15, FMO1, PGLS, DSP, INAVA, LHFPL6, NOP56, KRT14, IGF2BP3, MAGEA12, PROM1, AKR1B1, RGS10, NVL, AGR2, CRYAB, LGALS13, HSD11B2, H2BC5,
SLC39A8, LMCD1, SCEL, PNMA8A, NAP1L3, GLDC, PDLIM2, PLIN3, ARHGDIB, RNPS1, HERC5, PLPP1, SMAD3, GPR183, GADD45B, ROR1, MECOM, TKTL1, TRPM4, PRPS2, CCNA2, UST, TM4SF1, ASB9, HLA-DRA,
ABCG2, EGR1, SMS, C7, PRKD3, PEBP1, TNFAIP3, DHRS2, CLEC11A, RBM34, RXYLT1, NSG1, PUDP, H1-2, GREB1, SNAI2, HEPH, HMGCS1, UBE2G2, LY75, CHST2, PTTG1IP, PMP2, GRAMD2B, KLRK1,
CPS1, PPP1R13B, NCALD, GSDME, ARHGEF10, IL2RG, KCNJ15, TPM4, FOSB, SGCE, CD34, SMAD6, OLFML2A, PTHLH, AOPEP, MELK, B3GNT2, PFKL, NAT1, SCGB1D2, NKG7, PALLD, PUF60, PRMT1, TRIM16,
MMD, HBEGF, TRAF1, H2AC6, HPGD, TICAM1, PSCA, LBH, PRSS21, PFKP, LAMC1, CAMK2N1, KLK7, RIN2, H2AC8, SLC1A3, SERPINB2, BAALC, CRCT1, UBE2C, GPR18, SLC39A14, PITX1, PPDPF

Decreased expression (249):
GNAS, CPA3, CHI3L1, E2F2, CCND2, NPTX2, OLFM4, SOX11, CSF2RB, MAP7, HBD, ALOX5, CA2, SNAP25, NUSAP1, LSM5, SIRT3, NIBAN1, HLA-DQA1, FNDC3A, AKR1C2, ALDH1A1, PRDX2, TPSAB1, S100A8,
SPTSSA, LXN, JCHAIN, TFPI2, MPO, SLC25A14, VPREB3, GSN, CAB39, COQ8A, PLN, CLC, DEFA4, POU2AF1, FAM3C, LYZ, DYSF, NEAT1, MMP1, CYFIP2, ZBTB20, DACH1, AKR1C1, EPHB2, MYO1B,
SDS, CLINT1, PCP4, BEX1, TENT4A, AKR1C3, PRKAR1A, GSDMB, FIS1, HP, DHRS1, IFITM1, ARMCX1, TRAM1, NNMT, COL2A1, SORBS1, SCGB1A1, EIF5A, RNF128, CD52, HEBP2, GLUL, BPIFA1, TIMP1,
DNAJA3, HERPUD1, SEL1L3, UGP2, MMP9, NAA16, DHDDS, PXDN, ZMYM2, REG1B, UQCR11, CDK2AP1, DMBT1, HOXB2, WIPI1, ABHD2, ZNF117, CXCL9, AP3S1, RPS27L, FBN2, STEAP3, PCLO, GGH, H1-0,
OAT, BEX4, CCDC92, MAGED1, P2RX1, ASPN, NCOA3, CREB3L2, ASPH, COXFA4, DBN1, LMO3, NCK1, BACH2, SEC14L1, GARS1, ENPP4, SRP9, MARCHF6, CD46, REG3A, TGFBRAP1, PCLAF, DEPP1, SUN1,
PSMA2, FKBP11, ZNHIT1, DEPTOR, P4HB, CD200, PRG2, NDUFA5, CTIF, EYA1, ITGAM, SUOX, METTL5, OAZ1, PTP4A3, ARMCX3, MANF, DSE, A2M, CRHBP, FADS3, MAN1A1, HDC, SNX7, SFTPA2,
SERPINA4, HYOU1, CCNL2, SCARB2, MLLT11, KCNB1, GRIA2, KIAA0513, TM6SF1, HMBOX1, RGCC, SLC6A14, MARCHF8, C4BPA, CYTL1, CREG1, ALDH2, AHSP, MEF2C, AQP9, CEMIP, GNG7, PIK3C2A, CD58, ZBTB18,
SFTPB, ENTPD4, PLEKHB1, PLA2G2A, TMEM140, TIMP3, RASGRP3, CIAO3, TBL1XR1, CIT, DAXX, CFB, CTSG, FPR3, PDIA4, ACVR2A, ADCY1, BID, LST1, MLXIP, SEMA3C, HGSNAT, GPNMB, ID1, PRKAR2B,
MMP12, CASP10, PTPRE, AP3D1, RUFY2, VGF, ELL2, CAMP, OSBPL10, RIPOR2, IFNGR1, SPCS3, RETREG1, ATP2A2, NEIL1, NBEA, ROGDI, HSPB3, DEFA6, RARRES2, KCNK1, TRAF5, FXYD1, LTB, CRMP1,
PKD1P1, TXNDC9, ITGAE, TGFBR2, RIDA, CDH18, PLXND1, HSPB7, CHST15, CTSB, KCNS3, ANPEP, PEX11B, MT1E, DNAJB9, GOT2, NPTX1, MEG3, AUH, TNIK, FGF13, SIX1, ST6GAL1, FCGR2B

Link: https://ncbi.nlm.nih.gov/gene/3620
